ATF6 INDUCED MOUSE GSE8322 CREEDSID GENE 1473 DOWN
Mus musculus (genes given as human orthologs), ChEA3 benchmark signatures

Content: genes that go down after a single transcription factor is knocked out, knocked down or overexpressed (GEO study)

Genes (228):
ACAA2, ACADVL, ACO2, ACTA1, ACTB, ACTC1, ACTN2, AK1, ALDOA, ALKBH7, APBB1, ARHGDIA, ASB2, ATP1A1, ATP1A2, ATP2A2, ATP5F1B, ATP5F1C, ATP5F1D, ATP5F1E, ATP5MC3, ATP5MF, ATP5MK, ATP5PD, ATP5PO,
ATP6V0C, BSG, C12orf57, CALR, CAPNS1, CASQ2, CCT7, CDC34, CHCHD10, CISD3, CKM, CMYA5, COMT, COQ8A, COX4I1, COX5B, COX6A2, COX7A1, COX8BP, CPT1B, CREG1, CRIP2, CRYAB, CST3, CTSD,
CYC1, DAG1, DDIT4, DES, DNAJC15, DRAP1, ECH1, ECI1, EEF1A2, EEF2, EGLN1, EIF3F, EIF3I, EIF3K, EIF5A, ENO3, EPHX2, ESR1, ETFB, FABP3, FAM174B, FAU, FITM1, FTH1, FXYD1,
GAPDH, GET3, GOT2, GPC1, GPX3, GPX4, GSTA4, GSTK1, GSTM2, GSTP1, HADHA, HCFC1R1, HOPX, HRC, HSP90AB1, HSPB1, HSPB6, HSPB7, IDH2, IDH3G, INPP5A, ITGB1BP2, LDB3, LDHA, LDHB,
LGALS1, LPIN1, MACROD1, MAP1LC3A, MAP7D1, MAPKAPK2, MB, MCRIP2, MFN2, MKNK2, MRPL23, MRPL30, MRPS21, MT1A, MYBPC3, MYH6, MYH7, MYL2, MYL3, MYO18A, MYOM1, MYOZ2, NAA38, NDUFA1, NDUFA10,
NDUFA11, NDUFA12, NDUFA13, NDUFA3, NDUFA7, NDUFA8, NDUFA9, NDUFB10, NDUFB11, NDUFB2, NDUFB4, NDUFB5, NDUFB7, NDUFB8, NDUFB9, NDUFC1, NDUFS2, NDUFS3, NDUFS6, NDUFS7, NDUFS8, NDUFV1, NDUFV2, NDUFV3, NRAP,
NUDT8, OBSCN, OGDH, OXCT1, PARK7, PDK2, PEBP1, PFKM, PGAM2, PGP, PHB2, PIGQ, PINK1, PKM, PLEC, POPDC2, PRDX2, PRDX5, PRPF19, PSAP, PTGDS, PYGB, PYGM, RABAC1, RPL10A,
RPL18A, RPL19, RPL27, RPL28, RPL36, RPL3L, RPL41, RPLP0, RPLP2, RPS10, RPS11, RPS14, RPS15, RPS17, RPS2, RPS28, S100A1, SDHB, SGCA, SLC25A3, SLC25A39, SLC2A4, SMPD1, SNRK, SNX17,
SORBS1, SORD, SQSTM1, TACC2, TCAP, TECR, TESC, TLE5, TMA7, TMEM147, TMEM205, TNNC1, TNNI3, TNS1, TPI1, TRIM54, TTN, TUBA4A, TUBA8, UBA52, UQCR11, UQCRC1, USE1, USP2, VEGFB,
VLDLR, WBP1, WFS1
